# Wildtype E2A Neural Progenitor GSE154482 1

Organism: Homo sapiens
Source: Enrichr library RNAseq Automatic GEO Signatures Human
Set type: genes differentially expressed between conditions of a GEO RNA-seq study

Up-regulated or higher (250):
ARHGEF16, AGPAT2, SLC2A1, HSPA2, RHBDF1, PIM3, CDC50B, DUSP6, SERPINB9, BARX1, SPINT1, EZR, PFKFB3, SIAH2, TRDN, RHOQ, ANKRD33B, OBSL1, SAMD4A, SQSTM1, HLA-A, NFKB2, TFE3, SDC4, FADS3,
DENND1C, APOBEC3C, NEFM, PIM2, RGL3, CAVIN1, KLF10, ADM, GBE1, ANXA11, ERO1A, FOS, EEF1A2, SLC16A3, GM2A, ARRDC2, SCGB3A2, HDAC7, FAM219A, PXN, CAPG, IDS, MT2A, RRAS, CD9,
CDC42EP3, KLF6, RAB6A, MLXIPL, BPNT2, RGS3, PLOD2, COL20A1, IRF6, PRSS22, PKD1L2, SMS, ONECUT1, SIGIRR, S100A10, CLDN4, COL6A2, MT1X, RBM47, ASNS, SPAG4, LMNA, ENO2, SOWAHC, TRIM9,
CA8, NANS, MTFP1, MXD1, SLC6A6, GPR37, BCAP31, PKM, ABCB6, H1-0, EMP3, TMEM125, P4HB, ENO1, VASP, PKP2, GOLGA8A, ABTB2, PLAU, TMEM43, DENND4B, MTSS2, ZDHHC23, SLC2A3, PPP1R3C,
PDXK, KRT8, NEFL, TMEM59L, GSTO1, IGSF8, OCLN, BNIP3, CHPF, ORAI1, BDNF, PLD3, AHNAK, EPS8L2, ITPR3, CREB5, HMOX1, LDHA, KREMEN2, PPP2R5A, SCD, MACC1, CXCL12, TDRP, RAP1GAP2,
ATXN1, ZNF204P, MT1E, LAD1, TMEM74B, NIPA1, BHLHE40, NFE2L3, PDLIM2, ESYT3, KIFC3, ICOSLG, ARHGAP29, VEGFA, ALDOA, SPINT2, ARTN, EPCAM, DDIT4, TNFRSF12A, MYC, SPARC, SPRY4, FOSL2, CDC42BPG,
ZYX, RAB13, DTNA, BICDL2, RUNX3, USP28, AK4, RGS10, EIF4EBP1, B3GALT5, RP11-465B22.3, PLPP2, ST14, ANXA5, SNAPC1, PELO, TXNIP, ABHD12B, RELL2, TTC39A, MTHFD2, TMEM200B, SOX8, AMOT, LDHAP4,
CSTB, BOK, SCARB1, PLOD3, CRIPTO, DPP7, ANXA2, CSRNP1, CRB3, VCL, RP11-10O17.1, PGPEP1, ADAMTS20, FGFRL1, NOCT, SLC43A1, UAP1L1, CREB3L1, KRT18, COL9A3, SLC2A14, TMED9, MAP1LC3A, NPNT, CTSD,
PTPRN, PFKP, FLNB, RIN1, MROH1, TIMP1, P4HA2, MUC3A, ODAD3, KRT19, PPP1R13L, TCF15, MYADM, HOOK1, ALDOC, P4HA1, UFM1, CCND2, JAK1, PPFIA4, RIPOR1, CLDN7, OGDHL, IL17RD, PKP3,
F12, AMY2B, LBH, LIMA1, FBXO2, TPD52, CLK3, RBPMS2, CD63, PLP2, SUN1, RAB25, DUSP5, DDIT3, ELL2, PDZD4, STC2, PXDN, SH2D3A, CDH3, NDRG1, GRN, LRRK1, PRSS8, FSCN1

Down-regulated or lower (250):
KIF20A, ARHGEF39, CELSR1, DYRK1B, PIK3R3, TUBA1B, HNRNPR, AURKB, LIX1, KIRREL1, NUP133, PDE7A, ST3GAL3, ACBD7, CDC27, LIN28B, DPYSL5, STOX1, MYLK, PAX6, ZNF362, SRSF3, HMX2, LRRC37A4P, ZNF286A,
TNPO3, PON2, SPHK2, IPO9, G2E3, KIFC1, MPHOSPH9, MYEF2, ME3, RAX, NUDT1, ZNF689, COL9A1, NPY1R, ANK2, USP47, HS3ST3B1, CIT, SH3PXD2B, CKAP2, SMO, CPSF3, SERPINA5, OPN3, CKAP5,
EPHB2, GAS2L3, CRACD, FANCG, CDH4, ARHGEF9, MTCL2, USP13, DRD2, NPY5R, ANGPTL2, PCDH17, FUBP1, RAD21, SUV39H1, RTTN, IQGAP2, RRM1, CENPF, RACGAP1, IPO5P1, NNAT, GRM3, DLGAP5, TEAD2,
TMEM169, TEK, PIP4K2A, STMN1, LIG1, KIF18A, POLE2, ARNT2, CCDC77, SORCS2, NDE1, RBMX, BUB3, CTCF, CEP152, MCCC2, MYCBP, SLC4A8, PLK1, CSAG3, MMS22L, DNA2, CHCHD2, ZIC1, MXD4,
PTN, ARHGAP15, PHTF1, QKI, FBXO30, MTCL1, TPBG, CAD, KIF2C, GRIK3, PPWD1, INAVA, KIF21A, NASP, CEP97, TDRKH, VSNL1, AIFM3, SALL3, MBTPS1, BORA, BMERB1, BIRC5, TNS3, KIF4A,
GRIN2A, UBN2, KIAA0586, MCM2, ATF6B, KIF11, AP3B1, SAXO6, ZNF710, GRIP1, CDH2, NR2F2, FMN1, SMOC1, SRSF7, INTS6, CYP27C1, PARPBP, TRIM4, HMGB2, ZBED1, POLE, KLHL23, CCNF, KIF15,
MIS18BP1, ZNF621, KCNK10, ZGRF1, TMEM178B, ZNF521, VAT1L, VPS37B, RTL6, PCDHGB6, TBCD, CNKSR2, LRCH3, CCDC88A, SIGLEC10, SMARCAD1, GNG2, RFX3, CREB1, SORCS1, CDC7, NUSAP1, MAP3K4, HECTD2, RGMB,
PIF1, IFT74, ZNF253, ADD2, PRSS23, TIMELESS, OPRK1, DEK, BRD8, TRIL, PHTF2, CDK5RAP2, LMO3, CDK14, TMSB15A, SFXN2, BTRC, BKGD, SHISA6, KATNAL2, ZNF106, MAB21L2, DBF4, SMC4, OTX1,
DAB1, TROAP, KIF22, CPS1, ICE2, CTPS1, PBX3, CBR1, ASPM, FOCAD, HMGN2, LMNB1, F8, BUB1, HACD3, WWC3, NOVA1, SCUBE2, TBL1X, NIN, ASH1L, RPRD2, TRPC4, YLPM1, BMP2,
C4orf46, SEMA6D, NCOA6, CNTRL, TOP2A, CENPV, GLIS3, ZNF730, MVB12B, PAX2, CDCA8, NCAPG2, ESPL1, NR6A1, ALDH1A2, EPHA4, ZNF638, RHNO1, SMARCA4, ADAM23, CDH11, POLD3, SRSF10, ZNF37BP, ZSWIM5

Study: GSE154482
